Organism: Rattus norvegicus
Source: Enrichr library Drug Perturbations from GEO
Set type: genes differentially expressed after treatment with a drug or compound
Resource: http://www.ncbi.nlm.nih.gov/geo/

Up-regulated or higher (437):
Rgs4, Acsl4, Macir, Rtn3, LOC100360828, Lmbrd1, Pdap1, Nedd4, Pdhb, Marcks, Adgrb3, Itfg1, Ptgds, Elovl2, Snx2, Ly6e, Mdh1, Plekhb1, Ppp3r1, Nrsn1, Tmem59, Cd59b, Pgam1, Matr3, Ubl3,
Sub1, Sec23a, Mal, Cadps, Bin1, Zdhhc20, Serinc1, Mtmr6, Gabra1, Bex2, HIAT1, Pkig, Sv2a, Ranbp6, Atp6v1d, Rcn2, Fbxl5, Ola1, Rtn4, Tmsb4x, Sat1, Rps3a, Prickle2, Abi1, Camta2,
Tbpl1, Rpl27, Ttc7b, Rps18, Slitrk1, Dusp3, LOC679885, Ube2e1, Sec62, Plcxd3, Dpysl2, Rps9, Hexim1, Selenop, Ube2d3, Pdcd10, Prkar1a, Mobp, Serpini1, Phactr1, Rps26, Pgbd5, Scg3, Rab1a, Rab3a,
Kcnc1, Usp33, Rpl24, Ptbp2, Rbbp7, Tra2b, Arpc3, Tspyl1, Uba3, Glod4, Klhl9, Ptp4a1, Kpna4, Dlg1, Ppp2r2b, Vamp2, Riok3, C17h6orf62-ps1, Cnot7, Abhd3, Plp1, C8h11orf87, Ttyh1, Ppp1cc, Vgf,
Brsk1, Pfdn2, LOC503175, Rpl5, Vmp1, Adcy2, Armcx2, Snrpel1, Pgrmc1, Cacna2d3, Mtpn, Trim2, Rapgef5, Gpr37, Rplp0, Serbp1, Ddx5, Rpl26, Hmgn1, Pum2, LOC100912222, Gabrg2, Tmem196, Qdpr, Sphkap,
Lingo1, Pcyox1, Hopx, Vps29, Id2, Hpf1, Snca, Atp5f1c, Timm8b, Eif5a, Pja1, Scoc, Dmxl2, Rpl17, Ptn, Gja1, Sox2, Psmb4, Fgf13, Sncb, Scn1a, Psmc6, Hnrnpa2b1, Bzw1, Nefl,
Sem1, Slc22a17, G3bp2, Ubc, Ids, Septin7, Lrrc58, Hspe1, B3galnt1, Rgs17, Mocs2, Atp5pf, Gatm, Micu3, Ccdc47, Eif4a2, Cd200, Gria3, Ca2, Ctbp1, Rad21, Atp5mf, Fcho2, Serinc3, LOC257642,
Rpl37, Nap1l1, LOC100362049, Ahcyl1, Klc1, Slc4a10, Suds3, Rpl31, Scd, Dynlt3, Yipf5, Pcdh9, Elmod1, Cyfip1, mt-Nd3, Rpl27a, Actr2, Oxr1, Atp5mc3, Rnf115, Arxes1, Rbbp4l1, Aff4, Tmem47, Hnrnpc,
Hdac2, LOC100912086, Gas7, Mat2b, Cox7b, Prkcb, Rps25, Npm1, Aqp4, Hmgb1-ps33, Egr1, Rpl32, Gpm6a, Tp53bp2, Kansl1, Rpl36a, Spag9, Cacybp, Rpl13a, Bcas1, Ctnnb1, Trappc2, Bend6, Map2, Luc7l2,
Gucy1b1, Dnajc6, Armc1, Plppr4, Npas2, C1d, Rbm26, Mpc1, Sfr1, Foxg1, Eno2, Ndufb2, Tvp23b, PMF31, Morf4l2, Strn4, Klhl2, Clasp2, Nbea, Ndn, Ccng1, Abi2, Hmgb1, Atp2b1, Ipo7,
Nap1l2, Cdc50a, Cldn11, Arf3, Tmsb10, Mrfap1, Marcksl1, Calm2, Tstd3, Efr3a, Wasf1, Sec61g, Tm9sf2, Vapa, Fkbp3, Bex1, Zfr, Psmc2, Rpl10, Bnip3, Hnrnpa0, Cmpk1, Rpl21, Rps21, Ywhag,
LOC103694174, Ldhb, Fam171b, Ctss, Apod, Uba52, Rab6a, Arln, Mea1, Hnrnpa3, Slc6a1, Rps27a, Glrx3, Psma1, Rps14, Usp25, Ndufb9, Nrn1, Dctn5, mt-Cytb, Eid1, mt-Nd2, Tceal1, Ptgs2, Fam120a,
Nucleolin, Btf3, Tmx3, Slc25a46, Rpl4, Gtf2a2, Pfdn5, Peg3, Gdap1, Rpl23a, Chst1, Rpl28, Pcmtd2, Rpl37a-ps12, Cpe, Celf1, Ank2, Qki, Ptges3, Rps15a, Tmem14a, Rps19, Sh3bgrl, Atp5mk, Glrb,
Tspan3, Srp9, Araf, Napb, B4galt6, Ngly1, Nedd8, Snhg4, Cttnbp2, Hspa5, Fbxo11, Atp5mc2, Satb1, Mapk10, Hnrnph2, Rpl3, Ndufb5, Rgs7, Hnrnph1, Tcf4, Ndfip2, Acbd5, Psmd12, Gabarapl1, Ppp1cb,
Ptma, Saraf, R3hdm1, Klhl7, Ap1ar, Timm23, Zfp638, Hprt1, Acyp2, Gpcpd1, Gng10, Pnrc1, Jund, Psmd14, Ncoa4, Dlgap1, Sypl1, Rps3, Ywhaq, Tacc1, Hnrnpk, Rbm3, Arpp21, Btbd1, Rpl22l1,
Tppp, Hnrnpu, Lrrc4c, Sar1b, Tusc3, Cdc42, Pgm2l1, Rbx1, Cryzl1, Rbm17, Hexb, Pcbp2, Mapre2, Eef1b2, Mrpl17, Rbm39, Wdr47, Arpc1a, Hnrnpd, Ap2b1, Ywhae, Cpeb4, Fus, Rpl6, Arf4,
Alcam, Chn1, Mprip, Cadm1, Tmcc2, Smim10l1, Ube2d2, Ndfip1, Amd1, Uba2, Eps15, Plcl1, Scg2, Dek, Synpr, Ptprz1, Mbp, Eif3m, Tfdp1, Plk2, H3f3b, Skil, Ndufa12, Rapgef4, Pgk1,
Tma7, Hsp90aa1, Peli1, Marchf6, Kif5c, Rps4x, Ppp1r2, Cx3cl1, Cyfip2, Tmem50a, Rnf44, Slc38a2

Down-regulated or lower (163):
Psmc5 Atp6v1e1 Sod1 Ly6h Calm1 Rps11 Stub1 Rpl18 Cck Myl6 Atp5f1e Arl3 Ldha Dnm1 Uqcr10 Rnf14 Chchd2 Arhgap32 Got1 Rpl15 Rpl8 Tubb2a Cops6 Psma7 Mmp17
Tpi1 Skp1 Prkar1b Mllt11 Calm3 Atp5po Tmx2 Commd3 Uqcrq Rell2 Eef1a1l2 Atp6v0c Rpl23 Actg1 Ndufs7 Itih3 Cst3 Mrpl54 Glul Nrgn Stk32c Zwint Gpm6b Apoe Rpl19
Pvalb Sptan1 Tomm6 Aldoa Slc25a5 Oaz1 Cend1 Dkk3 Sparcl1 Aars1 Chchd10 Aldoc Slc25a4 Map1b Slc12a5 Uqcrc1 Ntsr2 Fbxo9 Cox6a1 Mmd Ubb Rps2 Akr1a1 Camk2n1 Psmb2
Tuba4a Mt3 Fau Gapdh Rit2 Ttc3 Cracdl Ywhah Vdac2 Itm2c Atp5f1a mt-Nd1 Slc25a3 Idh3b Bsg Nckap1 Rpl35 Snap25 Atp6v0d1 Vps41 Tecr Atp1a2 Map1lc3a Hspa8 Ywhaz
Prnp Arf1 Cox5b Npdc1 Gpi Bsn Cyc1 Napa Atp5f1b Actb Fth1 Ddt Atf4 Atp5f1d Rps16 Ghitm Psmc3 Itm2b Fkbp1a Ctsb Ckb Scg5 Psmb7 Ctsd Cfl1
Atp5mg Ndufb3 HBA1 Pcsk1n Atp5pd Sdhb Crym Rpl29 Rps24 Tuba1c Hbb-bt mt-Co1 Tsc22d1 mt-Co2 Phyhip Rps2-ps42 Hpca Snrpn Ndrg2 Pak1 Hras Ndufa8 Gnas Cox6c Clstn1
Elob Tubb4b Pebp1 Dgkz Cox14 Rps15 Ppia Gsta1 Dynll1 Stmn2 Thy1 Selenow Rplp1

Set: phenytoin 1775 rat GSE2880 sample 3034
Study: GSE2880
